Organism: Homo sapiens
Source: Harmonizome dataset NIBR DRUG-seq U2OS MoA Box Gene Expression Profiles
Set type: drug perturbation
Association: gene-drug perturbation associations by differential expression of gene following drug perturbation
Measurement: gene expression by RNA-seq

Increased expression (45):
- ID1 (inhibitor of DNA binding 1)
- CD300A (CD300a molecule)
- CRYAB (crystallin alpha B)
- ID3 (inhibitor of DNA binding 3)
- ATP6V0B (ATPase H+ transporting V0 subunit b)
- C19orf33 (chromosome 19 open reading frame 33)
- GUK1 (guanylate kinase 1)
- SERF2 (small EDRK-rich factor 2)
- MYL2 (myosin light chain 2)
- TMSB10 (thymosin beta 10)
- C19orf53 (chromosome 19 open reading frame 53)
- RPL28 (ribosomal protein L28)
- UBC (ubiquitin C)
- NDUFS4 (NADH:ubiquinone oxidoreductase subunit S4)
- FAU (FAU ubiquitin like and ribosomal protein S30 fusion)
- RPS19 (ribosomal protein S19)
- RPL18A (ribosomal protein L18a)
- MYL12A (myosin light chain 12A)
- PFDN5 (prefoldin subunit 5)
- MZT2B (mitotic spindle organizing protein 2B)
- C1orf198 (chromosome 1 open reading frame 198)
- MYL12B (myosin light chain 12B)
- MIEN1 (migration and invasion enhancer 1)
- NDUFB11 (NADH:ubiquinone oxidoreductase subunit B11)
- IGFBP7 (insulin like growth factor binding protein 7)
- C12orf57 (chromosome 12 open reading frame 57)
- RPLP1 (ribosomal protein lateral stalk subunit P1)
- BLOC1S1 (biogenesis of lysosomal organelles complex 1 subunit 1)
- RPS10 (ribosomal protein S10)
- KRT18 (keratin 18)
- POLR1D (RNA polymerase I and III subunit D)
- SELENOM (selenoprotein M)
- UBA52 (ubiquitin A-52 residue ribosomal protein fusion product 1)
- ITGB5 (integrin subunit beta 5)
- APOBEC3B (apolipoprotein B mRNA editing enzyme catalytic subunit 3B)
- POLR2L (RNA polymerase II, I and III subunit L)
- RPL15 (ribosomal protein L15)
- SERPINE1 (serpin family E member 1)
- HDAC5 (histone deacetylase 5)
- SSR4 (signal sequence receptor subunit 4)
- MICOS13 (mitochondrial contact site and cristae organizing system subunit 13)
- GSTP1 (glutathione S-transferase pi 1)
- RPLP2 (ribosomal protein lateral stalk subunit P2)
- LSM7 (LSM7 homolog, U6 small nuclear RNA and mRNA degradation associated)
- CDC20 (cell division cycle 20)

Decreased expression (3):
- KRT75 (keratin 75)
- HOMER2 (homer scaffold protein 2)
- DNAJC5 (DnaJ heat shock protein family (Hsp40) member C5)

Gene set: BD-69-YD09_10uM
Dose=10uM, FK-1706, Neurotrophic Agents targeting FKBP1A, FKBP4 (Novartis, 9811140)
Link: https://pubchem.ncbi.nlm.nih.gov/compound/9811140
